Organism: Homo sapiens
Source: Enrichr library LINCS L1000 Chem Pert
Set type: genes differentially expressed after treatment with a drug or compound
Resource: https://clue.io/

Up-regulated or higher (104):
- ABCA5 (ATP binding cassette subfamily A member 5)
- ABI2 (abl interactor 2)
- ADGRE5 (adhesion G protein-coupled receptor E5)
- AGO2 (argonaute RISC catalytic component 2)
- AIMP2 (aminoacyl tRNA synthetase complex interacting multifunctional protein 2)
- AKR1C3 (aldo-keto reductase family 1 member C3)
- ALDH18A1 (aldehyde dehydrogenase 18 family member A1)
- ALOX5AP (arachidonate 5-lipoxygenase activating protein)
- AOX1 (aldehyde oxidase 1)
- APOE (apolipoprotein E)
- AQP8 (aquaporin 8)
- ARHGAP28 (Rho GTPase activating protein 28)
- ARHGEF6 (Rac/Cdc42 guanine nucleotide exchange factor 6)
- ARID5B (AT-rich interaction domain 5B)
- ARL4C (ARF like GTPase 4C)
- ART1 (ADP-ribosyltransferase 1)
- ASPH (aspartate beta-hydroxylase)
- ATF4 (activating transcription factor 4)
- ATP2A3 (ATPase sarcoplasmic/endoplasmic reticulum Ca2+ transporting 3)
- ATP6V1C1 (ATPase H+ transporting V1 subunit C1)
- AURKA (aurora kinase A)
- B4GALT4 (beta-1,4-galactosyltransferase 4)
- BATF (basic leucine zipper ATF-like transcription factor)
- BCKDK (branched chain keto acid dehydrogenase kinase)
- BCL10 (BCL10 immune signaling adaptor)
- BTN2A1 (butyrophilin subfamily 2 member A1)
- C5 (complement C5)
- C6orf62 (chromosome 6 open reading frame 62)
- CA12 (carbonic anhydrase 12)
- CARMIL1 (capping protein regulator and myosin 1 linker 1)
- CASKIN2 (CASK interacting protein 2)
- CBX3 (chromobox 3)
- CDH9 (cadherin 9)
- CEP72 (centrosomal protein 72)
- CERS4 (ceramide synthase 4)
- CETN2 (centrin 2)
- CLCN6 (Cl-/H+ antiporter 6)
- CLCNKB (chloride voltage-gated channel Kb)
- CNDP2 (carnosine dipeptidase 2)
- CNOT6 (CCR4-NOT transcription complex subunit 6)
- CYP2A6 (cytochrome P450 family 2 subfamily A member 6)
- DHRS7 (dehydrogenase/reductase 7)
- DPF2 (double PHD fingers 2)
- DSG2 (desmoglein 2)
- EHD2 (EH domain containing 2)
- EPS8 (EGFR pathway substrate 8, signaling adaptor)
- FOXJ3 (forkhead box J3)
- GNA11 (G protein subunit alpha 11)
- GTF2H2B (general transcription factor IIH subunit 2B (pseudogene))
- HLA-C (major histocompatibility complex, class I, C)
- HLF (HLF transcription factor, PAR bZIP family member)
- HLTF (helicase like transcription factor)
- IDH3A (isocitrate dehydrogenase (NAD(+)) 3 catalytic subunit alpha)
- IDUA (alpha-L-iduronidase)
- IFNA2 (interferon alpha 2)
- IFNGR1 (interferon gamma receptor 1)
- IFT81 (intraflagellar transport 81)
- IL16 (interleukin 16)
- IPO5 (importin 5)
- ITGB3 (integrin subunit beta 3)
- ITGB4 (integrin subunit beta 4)
- KCND3 (potassium voltage-gated channel subfamily D member 3)
- KCTD5 (potassium channel tetramerization domain containing 5)
- LHCGR (luteinizing hormone/choriogonadotropin receptor)
- LILRB3 (leukocyte immunoglobulin like receptor B3)
- LOXL3 (lysyl oxidase like 3)
- NABP1 (nucleic acid binding protein 1)
- NISCH (nischarin)
- NPAS1 (neuronal PAS domain protein 1)
- NPBWR2 (neuropeptides B and W receptor 2)
- NPHP4 (nephrocystin 4)
- NPR2 (natriuretic peptide receptor 2)
- NPTN (neuroplastin)
- NR2F6 (nuclear receptor subfamily 2 group F member 6)
- NRIP2 (nuclear receptor interacting protein 2)
- NRIP3 (nuclear receptor interacting protein 3)
- OGFOD2 (2-oxoglutarate and iron dependent oxygenase domain containing 2)
- P2RY14 (purinergic receptor P2Y14)
- P2RY2 (purinergic receptor P2Y2)
- PGRMC1 (progesterone receptor membrane component 1)
- PKP3 (plakophilin 3)
- PMP22 (peripheral myelin protein 22)
- PMPCA (peptidase, mitochondrial processing subunit alpha)
- PNLIPRP2 (pancreatic lipase related protein 2 (gene/pseudogene))
- PTPRC (protein tyrosine phosphatase receptor type C)
- RAP1GAP (RAP1 GTPase activating protein)
- RARB (retinoic acid receptor beta)
- RBCK1 (RANBP2-type and C3HC4-type zinc finger containing 1)
- RFNG (RFNG O-fucosylpeptide 3-beta-N-acetylglucosaminyltransferase)
- SATB2 (SATB homeobox 2)
- SMIM7 (small integral membrane protein 7)
- SPICE1 (spindle and centriole associated protein 1)
- ST3GAL6 (ST3 beta-galactoside alpha-2,3-sialyltransferase 6)
- STX1A (syntaxin 1A)
- SYK (spleen associated tyrosine kinase)
- SYNRG (synergin gamma)
- TRIM13 (tripartite motif containing 13)
- WASHC4 (WASH complex subunit 4)
- XBP1 (X-box binding protein 1)
- ZNF132 (zinc finger protein 132)
- ZNF768 (zinc finger protein 768)
- ZWINT (ZW10 interacting kinetochore protein)
- ZXDB (zinc finger X-linked duplicated B)
- ZXDC (ZXD family zinc finger C)

Down-regulated or lower (35):
ABCC8, ANKRD36BP2, ARF1, ARHGAP15, ASMT, ATF7IP, ATXN7L1, BAX, BICD2, BMP8A, BPESC1, BTF3P11, BTN3A1, CALCRL, CASP10, CCNB2, CDKN1C, CHRD, COG7, CPEB1, CYP1B1, ERC2-IT1, FASTKD5, HAO1, HPRT1,
HS3ST3A1, IL1B, JADE2, LMX1B, MYDGF, NRAS, OXCT1, SLC25A46, TIAM1, TRIB1

Gene list: CPC006 HCC15 6H-bx-795-10.0
